Organism: Homo sapiens
Source: Enrichr library LINCS L1000 Chem Pert
Set type: genes differentially expressed after treatment with a drug or compound
Resource: https://clue.io/

Up-regulated or higher (3):
LYN, NREP, TMSB15A

Down-regulated or lower (8):
CCNE2, DUSP6, GPM6B, NFIB, RGS2, RPS5, SCGB2A2, TMEM100

Gene list: LJP009 A549 24H-KIN001-055-0.37
